# MCF7 BMS-536924 10NM 24H

Organism: Homo sapiens
Source: Enrichr library Sciplex Drug Perturbation Signatures 2025
Set type: genes differentially expressed after treatment with a drug or compound
Resource: https://jaspar.elixir.no/

Up-regulated or higher (499):
TMEM245, TMBIM6, COA1, RPS17, ABCC3, RAB2A, STAM2, SACK1B, EXOC5, WDR62, RHOBTB3, RPS29, NAV1, MACROD2, ENOX2, SNX14, EIF3H, FNBP4, ZNF627, BSG, CRIP2, INTS3, RPS12, SLC39A9, SEC24B,
SIRT7, CDC14A, ANXA7, SYT1, TMEM87A, GAB2, MAN2C1, SPTLC2, SLC38A1, XRCC5, ANAPC16, PICALM, FAM168A, VPS13C, SETD2, MLH3, LGALS3, POLR3A, PABPC1, BRD10, NOP58, RPL30, HEBP2, SPOP, EIF5,
NLN, CCDC148, RPL34, DIP2B, UBE2H, TRIR, ST6GALNAC2, PITPNC1, NT5C2, MYRIP, POGZ, RBMX, VAV2, MKNK2, ANP32B, VPS53, CTNND2, ARPP19, MAPK3, ABHD2, FTH1, SMAD3, VPS51, NALF1, ZMYND11,
PRKAR1A, ZNF367, UBAP2, SPTSSB, METTL16, RPSA, PPM1D, MB21D2, ADIPOR2, ATP5F1C, HIVEP3, NEBL, PWWP2A, COP1, BCAP29, MARK3, CRABP2, ASPM, MAPKAP1, UBE2I, BCAS3, TJP2, ITPR2, TMEM50A, TIAM2,
KAT7, HEATR5A, BRAF, SEC16A, PHKB, EPRS1, ARFGEF2, CANX, LRP1B, SPG21, MAN2A1, NCOA2, CCDC170, MAU2, AKAP13, LEPROT, PDIA3, DPY19L4, MPP2, MARCHF7, MTCL2, TTC17, SNX9, SH3RF1, PEAK1,
EFNA5, BASP1, ATAD2, RTF1, TET2, CUTC, DENR, USP8, EIF2A, KIF23, NIPBL, SETDB1, TRAPPC13, WARS2, SYT12, ATXN7L1, NSD2, HMGB1, MED13, ATP6V1H, SLCO3A1, STAG2, TOM1L1, LYPD3, MRPL13,
EEIG1, PARD3B, LLGL2, SMIM14, APPBP2, IGSF1, SF3B4, XRN2, MLPH, RIPK2, TICRR, TOR1B, IFI6, FAF2, KLHL24, DYNLL2, MSH3, HMG20B, OLA1, HDGFL3, PANK3, SRP54, ATP2B1, BICRAL, PPM1A,
ADNP, SSBP2, ARAP1, IREB2, GLCCI1, PBRM1, ASCC3, TMEM243, TXNIP, CDK6, TPD52, SMARCA2, MICAL3, SMAD2, HUWE1, ACER3, ADCY9, SET, MAP2K4, UGCG, RPL31, FAM168B, XPO6, EZH2, COBL,
ATXN1, ZFP64, SESN1, MALRD1, RFX3, REST, R3HDM2, RNF130, POFUT1, XPO1, COPG2, GNAS, TAF2, USP22, ZNF280D, CPNE3, SDK1, SYCP2, ZNF217, NDC1, PTPRF, RABGAP1L, CTSD, SOS2, PTPRG,
NHS, RNF13, LGALS3BP, BAZ2B, CREB1, PAN3, CSDE1, MDGA2, DPY19L3, TMTC2, ITFG1, FLNB, INTS2, CEP350, ZNF407, TBCK, RSF1, PHF14, PTPRK, RPS18, PLEC, EIF2S3, TIAM1, MICALL2, ACTR3,
DST, WASHC4, KTN1, SLC33A1, SEL1L, GRN, GPCPD1, GCC2, IMMP2L, TOP2A, MYO5C, SHC4, PRMT7, NXNL2, ITGB4, PRR14L, SH3BGRL, RALGAPA1, HDLBP, KAT6B, TOP1, PPP6R3, TADA3, JPT1, IQGAP1,
MIPOL1, GOLM2, TUBD1, TCFL5, FNDC3B, ATP6V1G1, EEF1D, CALM2, HM13, ZKSCAN1, FZD6, SYTL2, MECOM, CABLES1, WASF2, ZSWIM5, ZMIZ1, MAST4, WDR37, CAPN8, UBE2B, EIF1, RIN2, ARL15, ADGRG6,
TPX2, SETD3, MYDGF, SEC63, SPINT2, MUSK, MGST1, MAP2K5, EVL, RAPGEF1, MTREX, EMSY, COG5, RPS28, RPL12, RAB11FIP1, ABCA5, AGO3, ATP9A, RPS19, SLC7A2, BPTF, GANAB, TBC1D5, ERBB3,
NOS1AP, NT5C3A, HRNR, PCED1B, SLC35D4, HS6ST3, TTC28, KYAT3, ULK1, SYNGR2, RAPGEF2, MTPN, ATRX, PKN2, POM121, DOCK8, PHF3, DEAF1, IRS1, SPIDR, UBE2E2, CERT1, TESK2, FAM120B, THRAP3,
NCAM2, PRCC, WAC, CUX1, GGA1, SSH2, ARB2A, TMOD3, RNF115, ERC2, DCUN1D4, BICD1, MACROH2A1, TRIM33, NUFIP2, DPP8, TMEM150C, AFG2A, PSPC1, PPP1R12A, ARID1B, PPP4R3B, PLEKHA5, UBA52, MTSS1,
CMYA5, MTMR3, ATP11B, PXDN, PDXK, COMMD3-BMI1, TLK1, ABCA12, MBTPS1, COL5A1, ERBIN, BAZ1A, DSG2, DEK, YY1, CCNI, RPL39, SIMC1, RPS23, GIPC1, NGLY1, PPFIA1, RPL7, RC3H1, HINT1,
FAM193A, ECT2, SIN3A, IST1, RABGAP1, RPL15, SH3KBP1, RPL21, FARS2, PDSS2, ELP2, B3GALNT2, FOXK2, KATNBL1, PALS1, HNRNPD, SH3D19, CFLAR, CEP83, ATP8B1, AHNAK, MPHOSPH9, SMG6, DSCAM, PPDPF,
KMT2C, OSBPL9, KIF2A, ABAT, WDR70, RUNX1, MBNL1, NEDD8, HOMER2, SUPT3H, RPL23A, GIGYF2, FBXO11, MED14, TOB1, UGDH, MAP4K3, INPP4B, BCL2L1, USP32, ZFC3H1, ATG7, RYBP, KANSL1, SNTB2,
RFWD3, GXYLT1, MICU2, ELF2, ESRP1, PAIP2, RPS2, VRK1, RB1CC1, MAST3, NHP2, JMJD1C, RACK1, TRPC4AP, STAU2, LRRTM4, CDK8, KRCC1, TMEM131, SGCG, MZT2B, SRRM2, UBE2D2, RBM14-RBM4, CASK,
RPL23, TMEM65, PCM1, PDS5A, KMT2E, EEF1A2, GATAD2B, MAP3K5, CREBBP, BABAM2, ZNF592, MDH2, PPP2R2D, PMEPA1, CAMKMT, ARHGAP24, CLTC, PBX1, NPLOC4, CBR4, REEP5, RPS11, DIDO1, TRIM24

Down-regulated or lower (500):
ACTG1, ACTN1, ACTN4, ADAMTS19, ADAR, ADCY1, ALCAM, ANKS6, AP2S1, AREG, ARFGEF3, ARHGAP32, ARHGAP35, ARID1A, ARRB1, ASAP1, ASH1L, ASXL2, ATF5, ATF7IP, ATG14, ATP2C2, ATRAID, ATRNL1, ATXN2,
B4GALT1, BCAS4, BIRC6, BMP7, BRCA1, BRIP1, BTBD3, C2CD3, CA12, CACNG4, CADPS2, CALCR, CALR, CAMK2G, CBX4, CC2D1A, CCDC6, CCND1, CCNT2, CCNY, CCSER2, CCT3, CCT7, CD24, CD63,
CD9, CDH18, CDK19, CEP128, CEP95, CERCAM, CERS6, CHCHD3, CHD1L, CHD3, CHD6, CHD7, CLIC4, CLU, CMC2, CMSS1, CNKSR3, CNNM4, COMMD1, COPE, CORO1B, COX20, COX6C, COX8A, CPA6,
CPT1A, CRACD, CRYBG1, CSNK1G1, CWC27, CXXC5, CYBA, CYRIB, DCDC2, DCXR, DDX5, DDX56, DENND1A, DHDDS, DIAPH1, DLC1, DLG5, DLGAP4, DMXL1, DNAJC1, DNAJC10, DNAJC3, DNASE1, DNM1L, DOCK4,
DOCK9, DOP1B, DSTN, DTNA, DYNC1LI2, DYRK1A, ECHDC2, EEA1, EEFSEC, EIF2AK2, EIF4G3, ELOF1, EMP2, ENAH, ENO1, EPC1, EPCAM, EPHA7, ERCC6L2, ERN1, ESR1, ESYT2, EWSR1, EXOC6B, EYA3,
EZR, FAM13B, FBL, FBP1, FBXO33, FDPS, FGF12, FIS1, FKBP4, FN1, FOXA1, FOXP1, FRYL, FUT9, FZR1, GATA3, GFRA1, GINS2, GLG1, GLO1, GNB2, GNGT1, GOLGA2, GPATCH8, GPC6,
GPHN, GPHRA, GPRC5A, GPX4, GSE1, GSK3B, HDAC2, HELZ2, HERC6, HIF1A, HIPK1, HIPK2, HLCS, HMCN1, HNRNPAB, HNRNPF, HNRNPR, HP1BP3, HPCAL1, HSF1, HSP90AA1, HSPB1, HSPH1, IARS1, ICA1,
IDI1, IGFBP5, IGSF3, ILRUN, IQCN, IRF2BPL, IRF3, IRS2, ISG15, ISG20L2, ITGB1, ITM2B, ITPRID2, ITSN1, JARID2, JUP, KAZN, KDM2B, KDM4B, KIAA1217, KIF13A, KIF16B, KIF4A, KIF5B, KLHL28,
KLHL8, KRT19, KRT8, L2HGDH, LAMP1, LARGE1, LDLR, LDLRAD4, LITAF, LMBR1, LMNA, LONRF2, LPP, LRMDA, LRRC8B, LRSAM1, LTBP1, LY6E, MACC1, MACF1, MAGI3, MAML3, MAP3K1, MAP3K11, MAP4K5,
MAPK14, MAPK1IP1L, MARK2, MASTL, MDM2, MDM4, MEF2A, MIS18BP1, MKI67, MKLN1, MPP7, MPRIP, MREG, MROH1, MRPL37, MRPS27, MRPS34, MTDH, MTHFD1, MTHFD1L, MYADM, MYH14, MYH9, MYO1B, MYO6,
NAP1L1, NAV2, NCAPD2, NCOA3, NDUFB2, NECTIN2, NF1, NFAT5, NFIB, NHERF1, NHSL1, NMD3, NMRAL1, NPAS3, NPEPPS, NPNT, NPRL3, NQO1, NR2F2, NR4A1, NR6A1, NRCAM, NRIP1, NRP1, NSMCE2,
NUDCD1, NUDCD3, NUMA1, OGFR, OPA3, ORAI2, OSBPL10, PARD6B, PARN, PARP9, PAWR, PBX3, PCDH7, PCMT1, PDE8A, PDIA6, PFN1, PGCKA1, PHLDA3, PI4KB, PIGL, PIK3CA, PIK3R1, PITPNB, PKM,
PLCB1, PLXNA4, PNPT1, POLDIP3, POTEF, PPA2, PPHLN1, PPIF, PPP1R13B, PPP1R15B, PPP2R5E, PPP4R1, PPP4R3A, PRAG1, PRPF40B, PRR11, PRRC2A, PSMD2, PSMD6, PSMD8, PTBP3, PTEN, PTGES2, PTMS, PTPN4,
PTTG1IP, QKI, RAB10, RAB1A, RAB6A, RAB7A, RAD51B, RBBP6, RBM4, RBM8A, RCOR1, REEP3, RERG, RHEB, RIGI, RMI1, RNASE3, RNF121, RNF213, RPL14, RPL18, RPL19, RPL35A, RPL4, RPL9,
RPLP1, RPRD1A, RPS24, RPS27A, RPS3, RPS7, RPS8, RPUSD1, RRBP1, RRP12, RTN3, RUSC1, RYK, SARS2, SBNO2, SCAMP2, SCMH1, SEC11A, SENP5, SERBP1, SGPP1, SHISA9, SIL1, SKIL, SLC19A2,
SLC25A3, SLC27A4, SLC35E1, SLC38A12, SLC38A2, SLC44A1, SLC6A4, SLF2, SLMAP, SMAD6, SMARCC1, SMARCD2, SND1, SNX1, SNX10, SNX29, SOX4, SPATS2, SPG7, SPOPL, SPPL2A, SPTBN2, SRGAP2, SRPK2, SSR4,
ST8SIA6, STAT1, STK38, STRN3, SUMF1, SUPT16H, SYAP1, SYNE2, TAF3, TAMM41, TANC2, TAOK3, TAPBP, TBC1D9, TBL1XR1, TCERG1, TCF12, TCF20, TCTN3, TET1, TFAP2A, TFAP2C, TFF1, TGFB2, TIGAR,
TIMM50, TM7SF3, TMCC1, TMED10, TMED8, TMEM165, TMEM205, TMEM87B, TMPRSS4, TMSB10, TNPO1, TNRC18, TPBG, TPI1, TPM4, TPR, TRA2A, TRA2B, TRAFD1, TRIM14, TRIM25, TRIM28, TRIM37, TRPS1, TSC22D1,
TUBA1B, TUBB, TUBB4B, TYW1, UBE2E1, UBE4B, UBTF, UNC45A, UNK, URI1, USP9X, UTRN, VAPB, VCL, VCP, VDAC2, VKORC1L1, VMP1, VSIG10, WBP11, WDHD1, WDR1, WDR33, WEE1, WIPF1,
WIPF2, WNK1, WSB1, XPO4, YAF2, YWHAE, YWHAZ, ZBTB4, ZC3H14, ZC3H18, ZC3H3, ZDHHC20, ZDHHC24, ZFAND3, ZFP36L1, ZMYM5, ZMYND8, ZNF124, ZNF292, ZNF331, ZNF609, ZNF766, ZNFX1, ZNRF3, ZRANB3
